LJP008 HT29 24H-GSK-461364-3.33
Homo sapiens, Enrichr library LINCS L1000 Chem Pert

Set type: genes differentially expressed after treatment with a drug or compound
Resource: https://clue.io/

Up-regulated or higher (62):
- AGTR1 (angiotensin II receptor type 1)
- SLC7A11 (solute carrier family 7 member 11)
- EGR1 (early growth response 1)
- CD24 (CD24 molecule)
- CEMIP2 (cell migration inducing hyaluronidase 2)
- LIMS1 (LIM zinc finger domain containing 1)
- ENOSF1 (enolase superfamily member 1)
- SCGB2A2 (secretoglobin family 2A member 2)
- PFKP (phosphofructokinase, platelet)
- CSTB (cystatin B)
- BZW2 (basic leucine zipper and W2 domains 2)
- FADS2 (fatty acid desaturase 2)
- GDF15 (growth differentiation factor 15)
- DHCR24 (24-dehydrocholesterol reductase)
- FADS1 (fatty acid desaturase 1)
- S100A10 (S100 calcium binding protein A10)
- HOOK2 (hook microtubule tethering protein 2)
- MT1H (metallothionein 1H)
- MT1G (metallothionein 1G)
- NQO1 (NAD(P)H quinone dehydrogenase 1)
- HTATIP2 (HIV-1 Tat interactive protein 2)
- GADD45B (growth arrest and DNA damage inducible beta)
- VPS28 (VPS28 subunit of ESCRT-I)
- MTA1 (metastasis associated 1)
- SCD (stearoyl-CoA desaturase)
- ACACA (acetyl-CoA carboxylase alpha)
- PLAAT3 (phospholipase A and acyltransferase 3)
- CDC20 (cell division cycle 20)
- HEPH (hephaestin)
- MT1X (metallothionein 1X)
- IGF2BP3 (insulin like growth factor 2 mRNA binding protein 3)
- SFTPC (surfactant protein C)
- PSMA7 (proteasome 20S subunit alpha 7)
- LSS (lanosterol synthase)
- FDPS (farnesyl diphosphate synthase)
- EBP (EBP cholestenol delta-isomerase)
- KRT15 (keratin 15)
- ISG15 (ISG15 ubiquitin like modifier)
- CYTH1 (cytohesin 1)
- MIR22HG (MIR22 host gene)
- SQSTM1 (sequestosome 1)
- RAP1GAP (RAP1 GTPase activating protein)
- MSMO1 (methylsterol monooxygenase 1)
- HMGCR (3-hydroxy-3-methylglutaryl-CoA reductase)
- DLC1 (DLC1 Rho GTPase activating protein)
- GABRE (gamma-aminobutyric acid type A receptor subunit epsilon)
- U2AF1 (U2 small nuclear RNA auxiliary factor 1)
- FOSL1 (FOS like 1, AP-1 transcription factor subunit)
- HMGCS1 (3-hydroxy-3-methylglutaryl-CoA synthase 1)
- ITGA6 (integrin subunit alpha 6)
- FBLN1 (fibulin 1)
- FASN (fatty acid synthase)
- SC5D (sterol-C5-desaturase)
- LDLR (low density lipoprotein receptor)
- MAP1B (microtubule associated protein 1B)
- MT2A (metallothionein 2A)
- INSIG1 (insulin induced gene 1)
- QPRT (quinolinate phosphoribosyltransferase)
- IDI1 (isopentenyl-diphosphate delta isomerase 1)
- LAMB1 (laminin subunit beta 1)
- LCN2 (lipocalin 2)
- PROM1 (prominin 1)

Down-regulated or lower (40):
- CSTA (cystatin A)
- TMEM158 (transmembrane protein 158)
- ELF5 (E74 like ETS transcription factor 5)
- GATM (glycine amidinotransferase)
- CHRNA9 (cholinergic receptor nicotinic alpha 9 subunit)
- CPE (carboxypeptidase E)
- EPHA3 (EPH receptor A3)
- TMEM176A (transmembrane protein 176A)
- KIF20A (kinesin family member 20A)
- MBP (myelin basic protein)
- PRPF4 (pre-mRNA splicing tri-snRNP complex factor PRPF4)
- CPS1 (carbamoyl-phosphate synthase 1)
- DPYD (dihydropyrimidine dehydrogenase)
- SLC39A6 (solute carrier family 39 member 6)
- CD93 (CD93 molecule)
- TMEM176B (transmembrane protein 176B)
- TOP2A (DNA topoisomerase II alpha)
- H4C3 (H4 clustered histone 3)
- RAD51AP1 (RAD51 associated protein 1)
- ANG (angiogenin)
- LSP1 (lymphocyte specific protein 1)
- ASCL1 (achaete-scute family bHLH transcription factor 1)
- EIF3M (eukaryotic translation initiation factor 3 subunit M)
- CENPE (centromere protein E)
- PRKACA (protein kinase cAMP-activated catalytic subunit alpha)
- TMEM106C (transmembrane protein 106C)
- PRPS2 (phosphoribosyl pyrophosphate synthetase 2)
- CCNE2 (cyclin E2)
- ITFG1 (integrin alpha FG-GAP repeat containing 1)
- RNASE4 (ribonuclease A family member 4)
- G0S2 (G0/G1 switch 2)
- LGALS3 (galectin 3)
- CDK1 (cyclin dependent kinase 1)
- ENPEP (glutamyl aminopeptidase)
- PXMP2 (peroxisomal membrane protein 2)
- COPS7A (COP9 signalosome subunit 7A)
- AZIN1 (antizyme inhibitor 1)
- CDKN2C (cyclin dependent kinase inhibitor 2C)
- IGFBP2 (insulin like growth factor binding protein 2)
- TFPI2 (tissue factor pathway inhibitor 2)
